Organism: Mus musculus
Source: Enrichr library Disease Perturbations from GEO
Set type: genes differentially expressed in disease samples or models against controls
Resource: http://www.ncbi.nlm.nih.gov/geo/

Up-regulated or higher (288):
Herc1, Prkce, Calb1, Ackr1, Arfgap2, Laptm4a, Numa1, Ubb, Tff1, Grid2, Mlx, Uqcrb, Rac1, Eno1b, Slc1a6, Hba-a1, Igf2, Tuba1c, Calb2, Rgs8, Srsf11, Cltc, Atp6v0c, Camk2b, Dipk2a,
Aqp4, Rabac1, Sprr2e, Mff, Sdhd, Aldh1a1, Atp6v0e2, Dpysl4, Baz2a, Tob1, Fth1, Krtcap2, Ppp1r17, AI118078, Arhgef7, Atp5po, Trak1, C1qa, Slc1a4, Snrpb, Naa35, Myh9, Gfap, Mthfd2, Surf4,
Tradd, Ptms, Myl1, Ube2b, Rab6a, Dek, Kcna1, Rps2, Lats2, Dbndd2, Mxd4, Nav2, Slc7a5, Reln, Pigs, Zranb2, Mbp, Srp9, Mprip, Eif1, Sprr1b, Add1, Plk3, Prkcg, Jund,
Plekhb2, Cox6a2, Arhgef25, Myh14, Mef2d, Thrap3, Kcnma1, Rnf141, Htt, Ctdsp2, Adgrl1, Mcrip1, Apbb1, Lpp, Csrp1, Cnn3, Itm2b, Psmb2, Snhg11, Lhx1, Enpp2, Ptgds, Nelfa, Kctd12, Itpk1,
Oaz1-ps, Snrk, Ttr, Eeig1, Tuba1a, Hmgn1, Rpl28, H3f3b, Psat1, Apoe, Map1lc3b, Nisch, LOC674800, Celf4, Tspan9, Txn2, Ppp2r1a, Gas5, Zcrb1, Gm10845, Hbb-b1, Zfp94, Itpr1, Gabra1, Rpl21,
Sdc4, Tmem131, Prnp, Brk1, Scd1, Nfyc, Atp2b2, Zfp871, Atp6v0b, Tmem115, Ap2a2, Gnas, Aopep, Hbb-b2, Gcdh, Adam11, Smad4, Cnot2, Med22, Stxbp1, Ndn, Asns, Cacng2, Ca8, Atp1a1,
Cog6, Rxrb, Cnot1, Slc3a2, Igf2bp2, Npdc1, Inpp5a, Zc3h3, Rsrp1, Hpcal1, Crebbp, Ctnnd2, Mapk12, Atp2a2, Actg1, Ppfia4, Ppp3r1, Cd47, Capza2, Ndrg2, Gnai2, Pcdhga10, Calm2, Rap1gds1, Lta4h,
Eif3c, Rnf167, Rtn3, Nfib, Nptx1, Srrm1, Pdrg1, Zic1, Mecp2, Prp2, Med24, Oga, Ly6a, Ywhah, Fhl1, Eif2s3x, Bsg, Rbm42, Usp48, Neurod1, Huwe1, Dolpp1, Rogdi, Stk40, Hgs,
Akirin2, Eps15, Glg1, Nherf1, Clu, Etv1, Dync1h1, Marchf6, GM20341, Mt2, Mdm2, BC094435, Wbp1, Gpi1, Tln1, Abhd16a, Atp2a1, Zfp706, Ank3, Ago2, Tmem70, H2-T18, Spcs2, Mt1, Arf1,
Itm2c, App, Htra1, Snu13, Actb, Ncdn, Dnm1, Zbtb20, Pabpn1, Cd164, Dusp1, Cadm1, Ank, Slc30a3, Mapt, Gdi1, Erdr1x, Tubb4a, Nomo1, Hif1a, Tnrc6a, Cxxc1, Ahcyl1, Cplx2, Eef1a1,
Tuba1b, Lst1, Pum2, Usp2, Arhgap21, Nckap1, Agt, Traf2, Macf1, Mxi1, Anapc5, R3hdm1, Pcid2, Stmn1, Ptp4a1, Glrb, Atf4, Gps1, Tspo, Pabpc1, Aldoc, Acta1, Ube4b, Rad21, Crhr1,
BC005537, Nudt3, Gnb2, Rplp0, Nfix, Psmd5, Hdac7, Tymp, Ociad1, Ywhaz, Erh, Plp1, Pcbp2

Down-regulated or lower (312):
Rtn4, Serinc3, Vsnl1, Grina, Mtch2, Rps3a1, Pcyox1, Snx3, Fmc1, Comt, Ndufb2, Pfn2, Gng3, Vamp1, Ypel3, Rpl27a, Pvalb, Arpc2, Rps23, Trappc2l, Rps18-ps6, Skp1, Polr2l, Morf4l1, Gm11353,
Ubl5, Rps27a, Thy1, Gm6570, H3f3a, Lamp1, Sacm1l, Rps27rt, Skic8, Rnf208, Phpt1, Gm4983, Xbp1, Sod1, Hopx, Fkbp8, Snap47, Sec61g, Nsg2, Myl12b, Snrpe, Atp5mk, Gabra6, Nefh, Ndufs5,
Kcnj12, Zfr, Rab11b, Smarca2, Tubb3-ps1, Hspa8, Rap1gap, Ndufb5, Ndufa3, Rbbp4, Rpl8, Tle5, Rpl37a, Atxn7l3, Ifit3, Prkar1a, Gdap1, Ddx39b, Gm10221, Dyrk1a, S100b, Gstp1, Tubb3, Rgs3, Psma5,
Rnaseh2c, Ndufv2, Timm23, Ptma, Psma6, Tsnax, Penk, Scx, Cox7a2, Hsp90ab1, Atp5f1c, Crtam, Nrep, Kcnab3, Atp5if1, Myl12a, Ndufc1, Uqcrq, Pfkl, Timm13, Saraf, Fkbp4, Matr3, Slc12a2, Acot7,
Gm16374, Tomm7, Arxes2, Stip1, Ndufa7, Mpc2, Kcnj9, Atp5mj, Eif4a2, Tmx2, Rplp1, Rpl5, Gad1, Aifm1, Tmsb4x, Cdk2ap1, Gm15772, Psmc2, Hspa5, Acly, Scd2, Uqcrh, Sumo3, Cox7c, Adprh,
Arpc3, Pcsk1n, Fabp3, Cdk5, Hint1, Tmem50b, Hnrnpa2b1, Rpl7, Rpl19, Nptn, Stmn3, Sparcl1, Hnrnph1, Ndufa11, Sem1, Septin7, Atp5c1-ps, Uqcr11, Uqcrc2, Cox6a1, Gpx4, Rpl23a, Nkiras1, Rrp1, Sdhb,
Park7, Itfg1, Ttc3, Rpl7a, Klc2, Ndufa6, Ndufa5, Gstm1, Rps24, Hsp90b1, Ubl3, Hpca, Dnm1l, Cpe, Tpi1, Rpl13a, Hspa1b, Mgst3, Eid1, Ina, Aco2, Ndufs2, Epn2, Calm1, Mlf2,
Rps16-ps2, Capns1, LOC67527, Sft2d1, Rps11, Srsf2, Gsk3a, Rab5if, Sf3b6, Cplx1, Tagln3, Slc39a7, Anapc11, Cystm1, Itgb1bp1, Ndufa8, Atp6v1e1, Eif1b, Timm8b, Taf9-ps, Dbi, Mllt11, Cyfip2, Id2, Atp6v1a,
Scoc, Pdia3, Slc20a1, Ift88, Bbln, Rps6, Btbd3, Ndufb8, Scg3, Ppp1cc, Atp6v1c1, Cox17, Rpl24, Atp5f1e, Atp6v1d, Eif5, Clta, Mrfap1, Rpl22l1, Mrps21, Dctn1, Rpl41, Jph3, Pfdn2, Esd,
Ppia, Cops9, Ckb, Sncb, Rnf227, Rps3, Kif22, Uchl5, Psma3, Usp33, Rps28, Syp, Chmp2a, Csf1r-ps, Rpl10a, Psma4, Cox7b, Psmd1, Anp32a, Snap25, Hsph1, Aip, Tspan7, Guk1, Nsf,
Rps10, Dnttip2, Zwint, Glrx3, Ldhb, Rab2a, Slc25a4, Cstb, Gap43, Rnasek, Serinc1, Ndufb9, Gabrg2, Ssrp1, Ndufab1, Akr1a1, Vbp1, Ran, Acyp2, Cnih1, Ybx1, Pkm, Septin4, Scp2, Uqcc2,
Kif1a, Hdgf, Ndrg4, Ly6c1, Eef1a2, Psmb7, Hsp90aa1, Pcp4, Rpl37, Rnf11, Serpini1, Prepl, Gpm6b, Cd70, Pisd, Rps17, Tpt1, Drap1, Cuedc2, Cst3, Pkig, Dctn3, Ndufb6, Hk1, Gabarapl1,
Dnajc7, Cox6c, Rpl34, Micos10, Csnk1g2, Rtn1, Mt3, Ilrun, Eno2, Ablim1, Rnaset2a, Adam23

Gene set: Huntington's disease DOID-12858 mouse GSE3248 sample 728
Study: GSE3248
